Organism: Homo sapiens
Source: Enrichr library RNAseq Automatic GEO Signatures Human
Set type: genes differentially expressed between conditions of a GEO RNA-seq study

Up-regulated or higher (250):
UBR4 TRAF3 PSMD11 GLIS3 CHAC1 CYP1A1 NAV2 IRF1 RHCG POPDC3 VCP MYO1B MRPS24 WTAP RP11-443P15.2 RAI14 PELO PLEKHM2 HMOX1 ITSN2 SAT1 MSANTD3-TMEFF1 MICALL1 UIMC1 KLC1
XPO6 SEMA7A USP53 PTGS2 EPHA2 SARS1 CSF3 FHIP1A SLC39A14 IL1A TJP2 PTPRE GABRR2 RPSAP52 SMURF1 TNFRSF10B IL6R PSG9 TXNRD1 STK40 HBEGF VNN1 IGF2BP2 ADAMTS9 TGIF1
NOS2 SMAD3 TPRA1 C15orf62 NEURL3 MELTF FTH1 TRIO SQSTM1 GCNA PITRM1 DAPK3 CXCL1 AEN HIVEP2 DNER POLDIP3 PLEKHM1 CXCL3 EID3 SESN2 LDLR SNAI1 IFRD1 ZC3H12A
LARP6 JAG1 PATL1 GCN1 SOD2 HOXB9 RUSC2 IL6 PVR YARS1 ALOXE3 ZC3H12C PI3 PTPN12 CYP24A1 MAPKBP1 FOSL1 DNTTIP2 SFN KRT16P3 DDX47 NFKBIA LAMC2 SDCBP2 TMEM38B
LRRFIP2 TNF CARS1 GADD45A ATP6V1B2 SLC7A11 ZBTB43 DIAPH1 FADS3 ITPRIP AKR1C1 C1QL2 CDC42EP2 TBK1 SLC3A2 RNF19B FAM219A PLAUR ZNF165 SPEN ZNF267 RELA MARS1 TNFRSF10A ARG2
MMP3 NPC1 DDX21 IL33R GDF5 GARS1 CYP27B1 MAFF NSFL1C DLL1 KLK10 SLC11A2 CDCP1 ITGA5 DENND5A SLC7A1 CCL20 RNASE7 XDH SLC20A2 CTSV CXCL5 NFKB2 AMPD2 SLC25A37
LAMB4 SLCO4A1 UPP1 NFKBIE MAFG AKR1B1 SERPINB3 SLC43A3 ASXL1 CDKN1A SELENOK POLR3D BMAL1 CAVIN4 CLIP2 BMP2 JMJD6 DUSP7 IL23A PMAIP1 CHIC2 RRAS2 CXCL8 BBC3 GBE1
IRAK2 HMGA1 DFFA CLCF1 SPHK1 CCDC93 GSTO1 OTUD4 BMX ANGPT2 NEFM LIF MMP1 DCP1A SVIL PLXNA2 MGAM2 RP11-872D17.8 PPP1R15A KLHL21 UBAP1 PPRC1 SLC26A9 KRT6C TKT
GMEB1 TBC1D22B FTH1P2 SQOR BMAL2 BTG3 SH3TC2 NKX1-2 ALDH1A3 OSER1 TNIP1 PLK3 RELB ITPR3 MSANTD3 HMGA2 ZNF143 GEMIN4 SBSN UBE2FP1 GALNT9 AGXT ANKLE2 ICAM1 HES7
PLA2G4C DESI1 SH2D5 CXCL2 TNFAIP3 MRGPRX3 GPAT3 CMIP MYH16 DYRK3 DNAJC6 ATG2A CD55 GCLM B4GALNT1 PPP2R2A TRAF3IP2 LAMB3 SACK1G SERPINB7 SERPINB4 ZP4 SSH1 RRP12 TNFRSF10D

Down-regulated or lower (250):
HJURP, ZNF726, VASH1, GASK1B, FN1, ZBED8, FANCL, APOBR, PECR, DNAAF4, LCA5L, GPR155, LYPLAL1, MNS1, ARSD, ADAP2, USP51, DSN1, ARPIN, ARHGEF6, IQCK, HNMT, MTERF2, SKP2, LDLRAD4,
RGS5, ADORA3, CDON, ZBED11, TMEM9, LRRC17, NOSTRIN, E2F1, NDUFAF6, TIPE2, PBXIP1, ISLR, CCR6, SAMHD1, TCTN1, NFIA, KCNE3, MAN1C1, ZNF815P, MB, MS4A7, SLC35A1, DIS3L, CCDC112, IFT80,
FOXM1, CREB3L4, SERTAD4, CD300LF, ACSS1, RAD51AP1, TMEM254, CHN2, GPD1L, RP11-568K15.1, TREM2, FAM111A, CMKLR1, NCKAP5, MZB1, ERP27, ZNF682, RMDN2, C4orf33, CLEC2D, ABHD15, TYROBP, SIRT5, C1QA, SHMT1,
SLC8A1, B3GALNT1, SCLT1, ATP8A1, SSX2IP, MMP28, SHCBP1, TCEA3, RRM2, ZNF362, MAN2B2, SLCO2A1, MARCHF2, ZWINT, COMP, CAPN9, TCF19, SCYL3, COL1A1, AL356053.1, MVB12B, NUF2, LRRC45, CD86, C1orf56,
MS4A6A, COL1A2, CALHM2, LAIR1, XPA, PEX11A, LY86, LILRB4, TSHR, CD84, MGMT, HHAT, ARHGDIB, FPR3, STARD5, B4GAT1, GOLGA8N, CENPK, ST3GAL5, PRELP, C5, GINS1, CRPPA, CCDC28A-AS1, HMGN2,
ACP5, P2RY13, BPHL, TRIM34, ZNF85, CMBL, SELENBP1, GPR160, POSTN, MKI67, DUSP19, BIRC5, FCGR2B, IGIP, PBX1, NOX4, SIRPB2, TRIL, RIBC2, HMGN3, PCLAF, NPM1P25, COL24A1, BLM, APOC4-APOC2,
SPATA6, ATP6V0E2, CRACDL, LUM, DZIP3, USP18, EPHX2, SORL1, TRANK1, RNASEH2B, NHLRC3, FCGR2C, FBXL22, PLXDC1, ANAPC16, COX18, AR, EEF2K, SPDEF, LYZ, NEK2, AQP1, CCNE2, NEK11, GEN1,
SPC25, SEPTIN4, BLNK, IGSF21, ASF1B, SLC2A10, NEIL3, FCGR3A, SELENOP, ADAMTS6, CCDC34, GLCCI1, LRRCC1, C21orf58, RAB3D, CTSH, CBFA2T3, ALAD, CERCAM, ZYG11A, DHFR, GABPB2, POLQ, FOLR2, SLCO2B1,
OLFML2A, IFT22, ILDR1, GKAP1, GALM, CDK1, FAM120C, NREP, MSRB2, IFT81, IQGAP2, KIFC1, SH3BGRL, SLC66A3, SPATA7, SIGLEC1, LSP1, DNAAF10, CD33, SCIMP, CCDC138, VSIG4, SPEF2, SAXO6, ZMAT1,
CXCL14, AIF1, ERLEC1P1, ARL11, ZNF618, CD300A, TMT1A, ALDH7A1, CTSF, CCDC102B, ALDH5A1, RAB37, NDC80, BEND5, FAM53B, UNG, ALDH6A1, MAGED2, SLC38A11, ELAPOR1, RNASET2, GNA14, SLC39A11, TACC3, COL3A1

Gene list: Portrait Ductal Situ Dcis GSE69240 1
Study: GSE69240
